CPC001 PC3 24H-ly-165,163-10.0
Homo sapiens, Enrichr library LINCS L1000 Chem Pert

Set type: genes differentially expressed after treatment with a drug or compound
Resource: https://clue.io/

Up-regulated or higher (15):
ADH5 PTK2B DYNC1LI2 HNRNPL CA5BP1 CCHCR1 NOTCH1 FAM149B1 ALOX5AP ASRGL1 PAGR1 CDKN2A C6orf62 LSM14A COPZ1
